BE-69-RD44_1uM
Homo sapiens, Harmonizome dataset NIBR DRUG-seq U2OS MoA Box Gene Expression Profiles

Dose=1uM, 2-[(Cyclopropylsulfonyl)amino]-N-(2-ethoxyphenyl)benzamide, MrgX1 PAM targeting MRGPRX1 (Novartis, 71598556)

Link: https://pubchem.ncbi.nlm.nih.gov/compound/71598556
Set type: drug perturbation
Association: gene-drug perturbation associations by differential expression of gene following drug perturbation
Measurement: gene expression by RNA-seq

Increased expression (14):
RHOG, RPS15, PPDPF, SURF1, RPL37A, CDC20, URGCP-MRPS24, RPL18A, VIM, ANLN, FBXW5, CRB2, LGALS1, NME1-NME2

Decreased expression (63):
RAB11FIP5, ARPIN-AP3S2, OGFOD3, COQ10A, ZNF706, GLRX5, TOX4, TMEM123, CMAS, TMEM45A, GABARAPL2, LETMD1, NDUFV2, ST13, PRAME, HAPLN3, PTPN14, PHLDB2, ACTG1, HNRNPAB, ADI1, EXOC5, COA1, DHX9, RTF2,
AP3M1, TPD52L1, METTL23, ACTN1, EML4, SIX5, SRPK1, PANK4, UBE3C, PHIP, TMEM9B, RPL4, MANEAL, HPS4, CFL2, LYRM1, IWS1, RCCD1, TRIT1, PEBP1, ZCCHC17, ESCO2, CCDC28B, IFT52, MAGEA1,
TNPO1, BZW1, TMED2, SCLY, TPM1, VTI1B, GTPBP4, PGAM4, ZNF704, ARL2BP, GNAS, HADHA, NCBP2AS2
